# CPC019 MCF7 6H-BRD-K60297835-10.0

Organism: Homo sapiens
Source: Enrichr library LINCS L1000 Chem Pert
Set type: genes differentially expressed after treatment with a drug or compound
Resource: https://clue.io/

Up-regulated or higher (73):
- ADH5 (alcohol dehydrogenase 5 (class III), chi polypeptide)
- ALDH18A1 (aldehyde dehydrogenase 18 family member A1)
- ANKRD34C (ankyrin repeat domain 34C)
- ARID4B (AT-rich interaction domain 4B)
- ASPH (aspartate beta-hydroxylase)
- ATF4 (activating transcription factor 4)
- ATP6V0A1 (ATPase H+ transporting V0 subunit a1)
- AURKA (aurora kinase A)
- BCL10 (BCL10 immune signaling adaptor)
- BCR (BCR activator of RhoGEF and GTPase)
- BLOC1S1 (biogenesis of lysosomal organelles complex 1 subunit 1)
- CA14 (carbonic anhydrase 14)
- CACYBP (calcyclin binding protein)
- CARMIL1 (capping protein regulator and myosin 1 linker 1)
- CCDC144A (coiled-coil domain containing 144A)
- CD3E (CD3 epsilon subunit of T-cell receptor complex)
- CD6 (CD6 molecule)
- CD84 (CD84 molecule)
- CDC20 (cell division cycle 20)
- CGREF1 (cell growth regulator with EF-hand domain 1)
- CHRNA3 (cholinergic receptor nicotinic alpha 3 subunit)
- CIB2 (calcium and integrin binding family member 2)
- CMAS (cytidine monophosphate N-acetylneuraminic acid synthetase)
- COLGALT2 (collagen beta(1-O)galactosyltransferase 2)
- CPNE3 (copine 3)
- DCUN1D4 (defective in cullin neddylation 1 domain containing 4)
- DDX27 (DEAD-box helicase 27)
- DENR (density regulated re-initiation and release factor)
- DNAH3 (dynein axonemal heavy chain 3)
- DPM3 (dolichyl-phosphate mannosyltransferase subunit 3, regulatory)
- EDA (ectodysplasin A)
- EPM2A (EPM2A glucan phosphatase, laforin)
- EPS8L2 (EPS8 signaling adaptor L2)
- ERG (ETS transcription factor ERG)
- FAM50A (family with sequence similarity 50 member A)
- FGA (fibrinogen alpha chain)
- FLJ42627 (uncharacterized LOC645644)
- FUBP1 (far upstream element binding protein 1)
- GAPDH (glyceraldehyde-3-phosphate dehydrogenase)
- GHRHR (growth hormone releasing hormone receptor)
- GTPBP8 (GTP binding protein 8)
- HDC (histidine decarboxylase)
- HESX1 (HESX homeobox 1)
- HGD (homogentisate 1,2-dioxygenase)
- HSD17B11 (hydroxysteroid 17-beta dehydrogenase 11)
- IDS (iduronate 2-sulfatase)
- IGF1R (insulin like growth factor 1 receptor)
- IGF2R (insulin like growth factor 2 receptor)
- IGSF3 (immunoglobulin superfamily member 3)
- IMPG1 (interphotoreceptor matrix proteoglycan 1)
- ITGA4 (integrin subunit alpha 4)
- JADE2 (jade family PHD finger 2)
- KAT8 (lysine acetyltransferase 8)
- KCNQ2 (potassium voltage-gated channel subfamily Q member 2)
- KDM4C (lysine demethylase 4C)
- KDM6A (lysine demethylase 6A)
- KLHL27 (kelch like family member 27)
- KRT31 (keratin 31)
- LDLRAP1 (low density lipoprotein receptor adaptor protein 1)
- LHX1 (LIM homeobox 1)
- NALF2 (NALCN channel auxiliary factor 2)
- NPHP4 (nephrocystin 4)
- NR0B2 (nuclear receptor subfamily 0 group B member 2)
- NR3C1 (nuclear receptor subfamily 3 group C member 1)
- PLEKHH3 (pleckstrin homology, MyTH4 and FERM domain containing H3)
- PLS1 (plastin 1)
- PRPF4 (pre-mRNA splicing tri-snRNP complex factor PRPF4)
- PTK2B (protein tyrosine kinase 2 beta)
- RECK (reversion inducing cysteine rich protein with kazal motifs)
- XK (X-linked Kx blood group antigen, Kell and VPS13A binding protein)
- YME1L1 (YME1 like 1 ATPase)
- ZNF329 (zinc finger protein 329)
- ZNF83 (zinc finger protein 83)

Down-regulated or lower (37):
- ADAMTS8 (ADAM metallopeptidase with thrombospondin type 1 motif 8)
- AGER (advanced glycosylation end-product specific receptor)
- AKR1B1 (aldo-keto reductase family 1 member B)
- AP1M2 (adaptor related protein complex 1 subunit mu 2)
- APOBR (apolipoprotein B receptor)
- ARL4D (ARF like GTPase 4D)
- ATG9A (autophagy related 9A)
- ATP2B2 (ATPase plasma membrane Ca2+ transporting 2)
- ATP2C1 (ATPase secretory pathway Ca2+ transporting 1)
- ATRX (ATRX chromatin remodeler)
- B3GNT1
- BIRC5 (baculoviral IAP repeat containing 5)
- CREB3L1 (cAMP responsive element binding protein 3 like 1)
- CSGALNACT2 (chondroitin sulfate N-acetylgalactosaminyltransferase 2)
- EIF4E2 (eukaryotic translation initiation factor 4E family member 2)
- ENDOU (endonuclease, poly(U) specific)
- ERBB3 (erb-b2 receptor tyrosine kinase 3)
- EYA2 (EYA transcriptional coactivator and phosphatase 2)
- FKBP4 (FKBP prolyl isomerase 4)
- HNRNPDL (heterogeneous nuclear ribonucleoprotein D like)
- LPGAT1 (lysophosphatidylglycerol acyltransferase 1)
- NOSIP (nitric oxide synthase interacting protein)
- QTGAL (queuosine-tRNA galactosyltransferase)
- SPINK2 (serine peptidase inhibitor Kazal type 2)
- UTP25 (UTP25 small subunit processome component)
- WASHC3 (WASH complex subunit 3)
- ZNF451 (zinc finger protein 451)
- ZNF839 (zinc finger protein 839)
- ZNF84 (zinc finger protein 84)
- ZNF93 (zinc finger protein 93)
- ZNHIT1 (zinc finger HIT-type containing 1)
- ZNRF4 (zinc and ring finger 4)
- ZP2 (zona pellucida glycoprotein 2)
- ZRSR2 (zinc finger CCCH-type, RNA binding motif and serine/arginine rich 2)
- ZSCAN12 (zinc finger and SCAN domain containing 12)
- ZSCAN16 (zinc finger and SCAN domain containing 16)
- ZYX (zyxin)
